Organism: Homo sapiens
Source: Enrichr library LINCS L1000 Chem Pert
Set type: genes differentially expressed after treatment with a drug or compound
Resource: https://clue.io/

Up-regulated or higher (67):
- ADH1B (alcohol dehydrogenase 1B (class I), beta polypeptide)
- AGR2 (anterior gradient 2, protein disulphide isomerase family member)
- AKR1B10 (aldo-keto reductase family 1 member B10)
- ANXA1 (annexin A1)
- ARID5B (AT-rich interaction domain 5B)
- ATF3 (activating transcription factor 3)
- CA2 (carbonic anhydrase 2)
- CCL5 (C-C motif chemokine ligand 5)
- CD55 (CD55 molecule (Cromer blood group))
- CDKN1A (cyclin dependent kinase inhibitor 1A)
- CDKN1B (cyclin dependent kinase inhibitor 1B)
- CDKN1C (cyclin dependent kinase inhibitor 1C)
- CENPE (centromere protein E)
- CLEC2B (C-type lectin domain family 2 member B)
- CPS1 (carbamoyl-phosphate synthase 1)
- CTH (cystathionine gamma-lyase)
- CTSK (cathepsin K)
- CXCL2 (C-X-C motif chemokine ligand 2)
- DAPK1 (death associated protein kinase 1)
- DNAJB2 (DnaJ heat shock protein family (Hsp40) member B2)
- DUSP1 (dual specificity phosphatase 1)
- EGR1 (early growth response 1)
- FLRT2 (fibronectin leucine rich transmembrane protein 2)
- FOSB (FosB proto-oncogene, AP-1 transcription factor subunit)
- GADD45A (growth arrest and DNA damage inducible alpha)
- GADD45B (growth arrest and DNA damage inducible beta)
- GEM (GTP binding protein overexpressed in skeletal muscle)
- GRAMD2B (GRAM domain containing 2B)
- HBP1 (HMG-box transcription factor 1)
- HOXA5 (homeobox A5)
- HSPA6 (heat shock protein family A (Hsp70) member 6)
- IER3 (immediate early response 3)
- IFI16 (interferon gamma inducible protein 16)
- IGF1R (insulin like growth factor 1 receptor)
- ITGBL1 (integrin subunit beta like 1)
- ITM2A (integral membrane protein 2A)
- KLF2 (KLF transcription factor 2)
- KLF4 (KLF transcription factor 4)
- KLF6 (KLF transcription factor 6)
- KLHL21 (kelch like family member 21)
- KRT17 (keratin 17)
- LETMD1 (LETM1 domain containing 1)
- MDFIC (MyoD family inhibitor domain containing)
- NPC1 (NPC intracellular cholesterol transporter 1)
- NPR3 (natriuretic peptide receptor 3)
- NR4A2 (nuclear receptor subfamily 4 group A member 2)
- NUPR1 (nuclear protein 1, transcriptional regulator)
- OASL (2'-5'-oligoadenylate synthetase like)
- OGA (O-GlcNAcase)
- PMAIP1 (phorbol-12-myristate-13-acetate-induced protein 1)
- PTGS2 (prostaglandin-endoperoxide synthase 2)
- RGS10 (regulator of G protein signaling 10)
- RGS2 (regulator of G protein signaling 2)
- RIOK3 (RIO kinase 3)
- RSRP1 (arginine and serine rich protein 1)
- SFRP1 (secreted frizzled related protein 1)
- STX1A (syntaxin 1A)
- TCIM (transcriptional and immune response regulator)
- TFPI (tissue factor pathway inhibitor)
- TFPI2 (tissue factor pathway inhibitor 2)
- TNFSF10 (TNF superfamily member 10)
- TSC22D3 (TSC22 domain family member 3)
- TSPAN8 (tetraspanin 8)
- VCAN (versican)
- VNN1 (vanin 1)
- ZFP36 (ZFP36 zinc finger CCCH-type)
- ZNF277 (zinc finger protein 277)

Down-regulated or lower (49):
- ADIRF (adipogenesis regulatory factor)
- AFP (alpha fetoprotein)
- AHSG (alpha 2-HS glycoprotein)
- ALB (albumin)
- APMAP (adipocyte plasma membrane associated protein)
- APOA1 (apolipoprotein A1)
- APOA2 (apolipoprotein A2)
- APOB (apolipoprotein B)
- ATP1B1 (ATPase Na+/K+ transporting subunit beta 1)
- BAG5 (BAG cochaperone 5)
- CAV2 (caveolin 2)
- CD74 (CD74 molecule)
- CD9 (CD9 molecule)
- CDC25A (cell division cycle 25A)
- CLU (clusterin)
- CNN3 (calponin 3)
- CRIP1 (cysteine rich protein 1)
- CTSB (cathepsin B)
- CTSZ (cathepsin Z)
- DDIT4 (DNA damage inducible transcript 4)
- DHRS2 (dehydrogenase/reductase 2)
- EREG (epiregulin)
- FASTKD5 (FASTK mitochondrial RNA regulator 5)
- GINS1 (GINS complex subunit 1)
- GNAS (GNAS complex locus)
- HSPA1A (heat shock protein family A (Hsp70) member 1A)
- IGFBP4 (insulin like growth factor binding protein 4)
- IL1R2 (interleukin 1 receptor type 2)
- JMJD6 (jumonji domain containing 6, arginine demethylase and lysine hydroxylase)
- KANK1 (KN motif and ankyrin repeat domains 1)
- KRT13 (keratin 13)
- LAPTM4B (lysosomal protein transmembrane 4 beta)
- MAT2A (methionine adenosyltransferase 2A)
- NEBL (nebulette)
- NOP16 (NOP16 nucleolar protein)
- NT5DC2 (5'-nucleotidase domain containing 2)
- PCP4 (Purkinje cell protein 4)
- PHLDA1 (pleckstrin homology like domain family A member 1)
- PLLP (plasmolipin)
- RRS1 (regulator of ribosome synthesis 1)
- SDC4 (syndecan 4)
- SERPINA1 (serpin family A member 1)
- STK39 (serine/threonine kinase 39)
- TF (transferrin)
- THAP11 (THAP domain containing 11)
- TNS3 (tensin 3)
- TPD52L1 (TPD52 like 1)
- VEGFA (vascular endothelial growth factor A)
- YTHDF1 (YTH N6-methyladenosine RNA binding protein F1)

Set: LJP006 HME1 3H-WYE-125132-10
